Organism: Homo sapiens
Source: Enrichr library Sciplex Drug Perturbation Signatures 2025
Set type: genes differentially expressed after treatment with a drug or compound
Resource: https://jaspar.elixir.no/

Up-regulated or higher (499):
ABHD11 ABLIM1 ABTB3 ACBD6 ACTN4 ACVR1 ADNP ADPGK AGR2 AHCYL1 AHI1 AKAP1 AKAP9 ANK3 ANKRD11 ANKRD28 ANKRD50 AP2S1 APPBP2 ARHGAP12 ARHGDIA ARHGEF28 ARID2 ARID5B ARIH1
ARL15 ARL3 ARMC9 ARPP19 ASAP1 ASCC1 ASXL2 ATF7IP2 ATG5 ATP13A3 ATP2B1 ATP5MF ATP8B1 ATRNL1 ATXN3 ATXN7 AZIN1 B4GALT1 BABAM2 BASP1 BAZ1A BCAS2 BCL2 BCL7A BICD1
BICRAL BMP7 BOLA1 BRCA2 BSG BTBD1 BUB3 BUD23 CALCR CALM2 CAMKMT CAMSAP1 CAV1 CCDC57 CCL5 CCM2 CCNY CCZ1B CDC42SE1 CDK19 CDT1 CDV3 CELSR1 CEMIP2 CENPP
CEP104 CEP350 CHCHD2 CHD8 CLASP1 CLIC4 CLTC CMBL CMTM8 CNKSR3 CNOT10 CNOT4 COBLL1 COL18A1 COL4A5 COLGALT1 COP1 COPA COX6A1 COXFA4 CPA6 CRACDL CTBP2 CTNNA1 CTNND1
CTSD CTTN CUL4B CUX1 CXXC5 CYP1B1 CYRIB CYTH1 DAD1 DAND5 DARS1 DARS2 DCAF7 DDAH1 DDX5 DEPDC5 DHX36 DLG5 DLGAP3 DNAAF5 DNAAF9 DNAJB6 DNM2 DNPEP DOCK1
DOCK4 DTYMK DUSP16 E2F6 ECD ECHS1 EEA1 EEFSEC EEIG1 EGR1 EGR3 EHD1 EIF2AK3 EIF3A EIF4G2 ELAPOR1 ELF3 EMP2 ENO1 EP400 EPB41L5 EPCAM ERBB4 ERMP1 ESR1
ESYT2 ETF1 ETFA EYA2 FAF1 FAF2 FAM133B FANCI FARS2 FASN FBXL18 FBXL20 FBXO11 FBXW8 FCHO2 FDPS FERMT2 FEZ2 FHIT FKBP4 FKBP5 FLVCR2 FOXJ3 FOXK2 FTH1
FXYD3 GALNT11 GALNT15 GAPDH GART GATAD2A GLYR1 GMDS GNA14 GNB1 GNB2 GOLGA3 GPBP1 GPRC5A GRTP1 GSE1 HDAC8 HECW2 HIBADH HIVEP1 HOOK2 HSPA4 IDE IDH2 IGSF1
ILF2 IMMP2L INTS8 IQANK1 IRF2BPL ITGB4 ITGB5 ITPR2 JAK1 JMJD1C KANTR KCMF1 KCNK1 KDELR1 KMT2C KPNA3 KRT19 KRT8 KRT80 LARS2 LDLR LDLRAD4 LEMD3 LGR4 LITAF
LMTK2 LMX1B LNX2 LOC112694756 LONRF2 LRCH3 LRP1B LRP8 LTAP1 LYN LYPLAL1 MACROD1 MACROD2 MAP2K4 MAP2K5 MAPK1IP1L MARCKS MARK2 MARK3 MARVELD2 MBOAT7 MGP MIDEAS MLH3 MLLT10
MLPH MLXIP MORF4L2 MPP2 MRPL13 MRPS18B MSI2 MSL2 MYH9 MYL6 MYO9A NALF1 NBEA NCAPG2 NCKAP5 NDUFAF6 NEBL NFE2L2 NFYC NHP2 NIPSNAP1 NME7 NOC2L NOL10 NOL8
NOL9 NR3C1 NR5A2 NT5C3A NUFIP2 ODF2 OGDH OS9 OSBPL10 PAAF1 PACS1 PAN3 PARD6B PATJ PAWR PCSK6 PCYT1A PDZRN3 PEAK1 PFKFB3 PGR PHF21A PHIP PIGT PIK3R1
PIP5K1A PITPNA PLIN3 POGZ POLA1 POLR2A POLR2E PPM1D PRELID1 PRICKLE2 PRKCA PRKCZ PRKDC PRPF40A PRR12 PSMD14 PTK2 PTPRA PTPRE RAB10 RAB22A RAB31 RAD21 RAP1B RARS2
RASGRP1 RBFOX2 RBM19 RBM3 RBM6 RDX RET REV3L RHPN2 RICTOR RIMS2 RMND5B RNF10 RNF121 RNF149 RNF168 RNF19A RNF216 RNGTT ROCK2 RORA RPL19 RPL30 RPL31 RPL32
RPL37 RPL39 RPL5 RPLP1 RPS11 RPS12 RPS16 RPS17 RPS18 RPS19 RPS21 RPS27 RPS27A RPS29 RPS3 RPS5 RPS8 RPSA RRM2B RSL1D1 RUNX1 S100A10 S100PBP SATB2 SCAF11
SCAMP2 SEC13 SEPTIN9 SERPINA3 SETD5 SFMBT2 SH3D19 SHANK2 SHISA9 SIK3 SIL1 SINHCAF SIRT1 SLC16A6 SLC22A23 SLC25A21 SLC25A25 SLC25A36 SLC30A5 SLC38A1 SLC38A9 SLC39A11 SLC71A2 SLTM SMG6
SMURF1 SMURF2 SNRPD2 SNX29 SNX4 SPAG9 SPATS2 SPDEF SPOP SRBD1 SRSF4 SSBP2 ST6GALNAC2 STIP1 STK40 STT3B STX8 STXBP5 SUGP1 SULF2 SULT2B1 SUPT6H SYAP1 SYCP2 SYNCRIP
SZRD1 TACC3 TAF15 TASP1 TBC1D5 TFAP2A TFF1 TM9SF4 TMCO1 TMED10 TMEM120B TMEM131L TMEM178B TMEM205 TMEM64 TMPO TMSB10 TNRC6C TOM1L2 TOP2A TPD52L1 TPI1 TPM1 TPM4 TRAP1
TRAPPC9 TRIM28 TRIM37 TSEN2 TSPAN15 TTC17 TTC27 TUBA1B TUBD1 TUBGCP3 TXNRD1 TYK2 UBA2 UBE2E2 UBE2G2 UBE2H UBL4A UBR5 UGDH ULK1 USP13 USP15 USP34 USP8 VCL
VMP1 VPS45 VPS72 VRK1 VTA1 WDR44 WWOX WWP1 XIAP XKR6 XRCC5 XXYLT1 XYLT1 YWHAB YWHAZ ZCCHC10 ZFAND3 ZFP64 ZMYND8 ZNF107 ZNF251 ZNF331 ZNF644 ZNF804B

Down-regulated or lower (498):
BRIP1, BTRC, COA1, PCMT1, METTL2A, PISD, GNAQ, RBPMS, REPS1, TBL1X, OAZ1, NRCAM, SCUBE2, BPTF, MAP4K5, KIF20B, SPTBN2, SUCLG2, KIF3B, DNAJC3, CELF1, KDM3B, TOR1AIP2, ZNF217, CATSPER2,
LCLAT1, THRB, DYNLRB1, EHBP1, POTEF, CCDC18, RSRC1, RBM15, ZCCHC7, DSPP, EXOC4, TOP1, GRN, RBM33, SLC9A1, RSF1, PBX3, ADAR, VAPB, ABHD3, LYPD6B, UBE2O, PCBP3, GFRA1, CD81,
TBL1XR1, MRPS27, CLINT1, R3HDM2, WDFY1, ITGB1, PPFIA1, ANKIB1, DHCR24, VPS13B, SPRED2, CHKA, FAM193B, RPL6, TCF12, PSMA7, PARD3B, HSP90AA1, RPS2, NFX1, RALGAPA1, PLXDC2, DNAJC11, KDM2A, AHNAK,
IFI6, LRBA, DNAJA1, LARP1B, RNF13, HSPH1, BTBD7, DDX6, PPP2R5C, MED13, AUTS2, FRYL, NIPAL2, ZC3HAV1, SMC3, PLEC, COX6C, SREBF2, SERPINB6, SLC39A6, EFNA5, GAB2, IFI27, JAK2, BDP1,
USP7, PPA1, SPCS3, LSM7, CHPF, PSMG2, RALY, MED13L, WWP2, PPP4R1, HDGF, DOP1B, FLOT2, ARSD, SYT10, ADARB1, ITGAV, SRRM1, MPHOSPH10, DCDC2, CACNG4, DCBLD2, LARP4B, MACF1, DCUN1D1,
ELP2, MRFAP1, UBL7, ZNRF1, NBEAL1, HADHA, CDC42BPA, DHX30, BCAS4, TM2D1, AMMECR1, CAMK2D, NR6A1, DTWD2, PHPT1, GTF2IRD1, TCAIM, RPL8, POGK, PGRMC2, SLC20A2, NKTR, CRK, TCF7L2, ZNF609,
APBB2, SOS2, PRKG1, KTN1, TRIM56, RABGAP1, MRPS34, UGGT2, CPT1A, VPS13C, MGMT, RPS9, TOPBP1, OCIAD1, ASH1L, SFT2D2, RNF130, UBR2, GPATCH8, COMT, MAP2K2, LPP, PFN1, NEK7, PABPC1,
CHD9, TANC2, ATOSA, WASHC5, RAD51B, SNRNP200, IRX2, LTBR, TOP2B, NSD3, TANK, MAST2, GATAD2B, TMEM164, DNAJC7, TSPAN17, LLGL2, POLE, PICALM, WAC, CLOCK, CANX, CREBBP, RBMX, PHC3,
DAZAP2, PLCB4, DST, TRPM7, HERC1, INPP4B, RC3H2, ELOF1, CEP89, ZNFX1, MIS18BP1, CORO1B, BMPR2, CBFA2T3, LMAN2, KMT2E, TOMM20, APOD, KRIT1, INO80, SLC4A10, TMTC2, EIPR1, BCAS1, EIF2AK2,
TAOK3, CIRBP, IFITM3, FMNL2, TUFM, FAM193A, TP53BP1, PHGDH, AMIGO2, BLTP1, BAZ1B, CHEK2, TBC1D9B, GTF3C2, MECP2, TBC1D8, LDOC1, DYNC2I2, USP9X, BCAS3, OSBPL2, KHDC1, HSPB1, PKP4, SPPL2A,
GOLGB1, ADCY1, FOXP1, PARP14, IPO9, HNRNPA2B1, CTPS2, CASK, SMC5, RTN3, CAPZB, GAPVD1, PIK3C2A, PMEPA1, GTF3C4, DSCAM, PDE4D, LAPTM4B, LRIF1, STARD10, PPM1E, TMBIM6, LTN1, KDM1A, CSTPP1,
NAALADL2, CST3, TSPAN14, TOM1L1, CYB5B, SLC10A7, FANCA, KIF4A, GNA11, UBR3, AGAP1, SAPCD2, UBE3C, RPL29, TOP6BL, ALG13, CENPF, GRHL2, TFDP2, PPP3CA, VWA8, MLEC, VPS13A, ACTR3C, WBP4,
VPS28, PIGM, LY6E, TGOLN2, DPH6, HLCS, MGST1, NFAT5, CENPB, SMPD4, TRIM24, MARCHF5, KDELR2, PCMTD2, DHX29, EXOC6B, ZNF638, POLDIP3, PDIA6, ITGB6, ANGEL1, KIF5B, STAT1, PDIA4, SKA2,
NCOA2, BAG3, PTPRK, PALLD, ZBTB35, GLCCI1, ACSL3, LRRC58, ARHGAP35, STXBP4, LIN54, NCOR1, ACTG1, SET, HS3ST3A1, PRRC2B, RNF213, HMGB1, CYB561, NOL4L, SUCO, DNAJC9, PRKAR2A, CCNI, WASF2,
GGA2, ASPM, NDUFS4, ANKLE2, SRRM2, USP32, UMPS, ARID1B, GOLGA4, NDUFC2, FAT1, FBXL17, PSPH, ARHGAP1, TBC1D9, KDM5A, PNISR, ROCK1, RYK, KHSRP, TALDO1, IST1, FGD4, CEP128, WDR59,
DYNC1H1, GTF2H1, PIP4K2A, KMT5B, ATMIN, NMD3, AK1, ZFHX3, ESF1, POLR3C, DLG1, FBP1, CA12, INTS2, SMARCC2, MAP3K4, LATS2, AP3B1, CDC42SE2, PTPRF, HERC2, ENPP1, NRDC, SLC7A2, PREX1,
RASSF8, SLC25A29, CAPNS1, MEIS2, EPB41L2, LRRFIP1, CTCF, RPRD2, SRGAP1, TMEM127, MAPK8, ECPAS, REV1, EXOSC1, TRA2B, TOB2, SPIRE1, LARGE1, MPG, LPCAT1, VPS41, KMT2D, MMP16, ABTB2, ERO1A,
LRP10, TRPC1, PDS5A, TRERF1, PRKAG2, ITPRID2, TANC1, RPN2, MTDH, RFWD3, KCNK6, ERBB3, LARP1, PRRC2C, SMIM44, SH3BGRL, RGS6, MCM4, NR2F2, GSTK1, MAN1A1, TCEAL4, GNAS, CBFA2T2, USP37,
SYTL2, SUMF1, PUM1, ATP6AP1, MXD4, GATA3, AVL9, CDK12, TAF3, HELZ2, EPS15L1, NRIP1, MROH1, ABHD2, PPA2, KPNB1, TUBB4B, IGF1R, EVL, SLF2, THSD4, KIDINS220, SBNO1, PITPNC1, UGGT1,
ATE1, SCRN1, TMCC1, SYNE2, AKAP10, MIB1, PLOD3, UCP2, ZDHHC20, MINDY1, PI4KA, CEP83, ZNF33A, GDI2, CREB1, ADIPOR2, CHD1, ARPC2, TACSTD2, RHOBTB3, PHF14, TMEM150C, MTREX

Gene set: MCF7 AURORA A INHIBITOR I 10NM 24H
